Organism: Homo sapiens
Source: BioGRID ORCS
Library: CRISPRn Targeted Transcription Factor Domain Library (Vakoc, 2018) (CRISPRn, knockout, Cas9)
Format: Pool, negative selection
Genes scored: 1426
Analysis: Log2 Fold Change (L2FC)
Hit criterion: Score.1 (CRISPR Score (CS)) < -1.5
Study: Tarumoto Y (2018), PMID 29526696

Hits (143):
- TTF1 (transcription termination factor 1): CRISPR Score (CS) -6.99
- SRF (serum response factor): CRISPR Score (CS) -6.66
- MYB (MYB proto-oncogene, transcription factor): CRISPR Score (CS) -6.61
- THAP11 (THAP domain containing 11): CRISPR Score (CS) -6.52
- ZNF143 (zinc finger protein 143): CRISPR Score (CS) -6.45
- MYC (MYC proto-oncogene, bHLH transcription factor): CRISPR Score (CS) -6.42
- SMARCE1 (SWI/SNF related BAF chromatin remodeling complex subunit E1): CRISPR Score (CS) -6.34
- GATA1 (GATA binding protein 1): CRISPR Score (CS) -6.14
- YY1 (YY1 transcription factor): CRISPR Score (CS) -6.09
- MAX (MYC associated transcriptional regulator X): CRISPR Score (CS) -6.08
- ATF4 (activating transcription factor 4): CRISPR Score (CS) -6.07
- CEBPZ (CCAAT enhancer binding protein zeta): CRISPR Score (CS) -5.72
- CDC5L (cell division cycle 5 like): CRISPR Score (CS) -5.6
- CTCF (CCCTC-binding factor): CRISPR Score (CS) -5.53
- SNAPC4 (small nuclear RNA activating complex polypeptide 4): CRISPR Score (CS) -5.52
- YBX1 (Y-box binding protein 1): CRISPR Score (CS) -5.48
- PLAGL2 (PLAG1 like zinc finger 2): CRISPR Score (CS) -5.48
- NR5A1 (nuclear receptor subfamily 5 group A member 1): CRISPR Score (CS) -5.37
- CBFB (core-binding factor subunit beta): CRISPR Score (CS) -5.22
- RUNX1 (RUNX family transcription factor 1): CRISPR Score (CS) -5.12
- FLI1 (Fli-1 proto-oncogene, ETS transcription factor): CRISPR Score (CS) -5.08
- ZNF335 (zinc finger protein 335): CRISPR Score (CS) -5.02
- TAL1 (TAL bHLH transcription factor 1, erythroid differentiation factor): CRISPR Score (CS) -4.93
- TFAP4 (transcription factor AP-4): CRISPR Score (CS) -4.89
- ZBTB17 (zinc finger and BTB domain containing 17): CRISPR Score (CS) -4.32
- BNC2 (basonuclin zinc finger protein 2): CRISPR Score (CS) -4.12
- ZPR1 (ZPR1 zinc finger): CRISPR Score (CS) -4.08
- NFYC (nuclear transcription factor Y subunit gamma): CRISPR Score (CS) -4.03
- THAP1 (THAP domain containing 1): CRISPR Score (CS) -3.97
- NRF1 (nuclear respiratory factor 1): CRISPR Score (CS) -3.96
- KAT7 (lysine acetyltransferase 7): CRISPR Score (CS) -3.93
- GABPA (GA binding protein transcription factor subunit alpha): CRISPR Score (CS) -3.88
- GTF3A (general transcription factor IIIA): CRISPR Score (CS) -3.87
- HINFP (histone H4 transcription factor): CRISPR Score (CS) -3.71
- ZNF207 (zinc finger protein 207): CRISPR Score (CS) -3.71
- SP1 (Sp1 transcription factor): CRISPR Score (CS) -3.69
- ARID1A (AT-rich interaction domain 1A): CRISPR Score (CS) -3.66
- UBTF (upstream binding transcription factor): CRISPR Score (CS) -3.56
- TERF2 (telomeric repeat binding factor 2): CRISPR Score (CS) -3.54
- ZBTB11 (zinc finger and BTB domain containing 11): CRISPR Score (CS) -3.41
- THAP12 (THAP domain containing 12): CRISPR Score (CS) -3.31
- MYBL2 (MYB proto-oncogene like 2): CRISPR Score (CS) -3.3
- NFYA (nuclear transcription factor Y subunit alpha): CRISPR Score (CS) -3.29
- NFE2L1 (NFE2 like bZIP transcription factor 1): CRISPR Score (CS) -3.28
- ZZZ3 (zinc finger ZZ-type containing 3): CRISPR Score (CS) -3.24
- ARID2 (AT-rich interaction domain 2): CRISPR Score (CS) -3.21
- KLF1 (KLF transcription factor 1): CRISPR Score (CS) -3.12
- MNT (MAX network transcriptional repressor): CRISPR Score (CS) -3.1
- ZEB2 (zinc finger E-box binding homeobox 2): CRISPR Score (CS) -3.05
- ZMIZ1 (zinc finger MIZ-type containing 1): CRISPR Score (CS) -3.03
- TERF1 (telomeric repeat binding factor 1): CRISPR Score (CS) -3
- RCOR1 (REST corepressor 1): CRISPR Score (CS) -2.99
- ELF2 (E74 like ETS transcription factor 2): CRISPR Score (CS) -2.98
- HSF4 (heat shock transcription factor 4): CRISPR Score (CS) -2.97
- NFIB (nuclear factor I B): CRISPR Score (CS) -2.91
- CERS4 (ceramide synthase 4): CRISPR Score (CS) -2.85
- ZFPM1 (zinc finger protein, FOG family member 1): CRISPR Score (CS) -2.82
- SSRP1 (structure specific recognition protein 1): CRISPR Score (CS) -2.82
- GLIS3 (GLIS family zinc finger 3): CRISPR Score (CS) -2.78
- FOXD4L6 (forkhead box D4 like 6): CRISPR Score (CS) -2.7
- ZNF574 (zinc finger protein 574): CRISPR Score (CS) -2.67
- HOXA3 (homeobox A3): CRISPR Score (CS) -2.66
- SCX (scleraxis bHLH transcription factor): CRISPR Score (CS) -2.62
- ZNF407 (zinc finger protein 407): CRISPR Score (CS) -2.59
- MSX1 (msh homeobox 1): CRISPR Score (CS) -2.54
- FOXD4L1 (forkhead box D4 like 1): CRISPR Score (CS) -2.47
- YBX2 (Y-box binding protein 2): CRISPR Score (CS) -2.45
- TGIF2 (TGFB induced factor homeobox 2): CRISPR Score (CS) -2.39
- SPI1 (Spi-1 proto-oncogene): CRISPR Score (CS) -2.36
- GSC2 (goosecoid homeobox 2): CRISPR Score (CS) -2.35
- ZNF426 (zinc finger protein 426): CRISPR Score (CS) -2.32
- E4F1 (E4F transcription factor 1): CRISPR Score (CS) -2.3
- GATA2 (GATA binding protein 2): CRISPR Score (CS) -2.3
- OVOL2 (ovo like zinc finger 2): CRISPR Score (CS) -2.29
- ZBTB44 (zinc finger and BTB domain containing 44): CRISPR Score (CS) -2.24
- ZNF341 (zinc finger protein 341): CRISPR Score (CS) -2.22
- HLF (HLF transcription factor, PAR bZIP family member): CRISPR Score (CS) -2.2
- ZNF551 (zinc finger protein 551): CRISPR Score (CS) -2.19
- FOXD3 (forkhead box D3): CRISPR Score (CS) -2.18
- FOXS1 (forkhead box S1): CRISPR Score (CS) -2.16
- HOXB5 (homeobox B5): CRISPR Score (CS) -2.15
- HOXD10 (homeobox D10): CRISPR Score (CS) -2.11
- E2F3 (E2F transcription factor 3): CRISPR Score (CS) -2.1
- NFYB (nuclear transcription factor Y subunit beta): CRISPR Score (CS) -2.1
- TFAM (transcription factor A, mitochondrial): CRISPR Score (CS) -2.09
- PRDM12 (PR/SET domain 12): CRISPR Score (CS) -2.07
- ZXDC (ZXD family zinc finger C): CRISPR Score (CS) -2.06
- LHX4 (LIM homeobox 4): CRISPR Score (CS) -2.03
- PATZ1 (POZ/BTB and AT hook containing zinc finger 1): CRISPR Score (CS) -2.03
- SREBF1 (sterol regulatory element binding transcription factor 1): CRISPR Score (CS) -2.02
- AIRE (autoimmune regulator): CRISPR Score (CS) -2.02
- FOXD1 (forkhead box D1): CRISPR Score (CS) -2.01
- PRDM8 (PR/SET domain 8): CRISPR Score (CS) -1.99
- KLF10 (KLF transcription factor 10): CRISPR Score (CS) -1.99
- TP73 (tumor protein p73): CRISPR Score (CS) -1.96
- POU2F1 (POU class 2 homeobox 1): CRISPR Score (CS) -1.96
- SP2 (Sp2 transcription factor): CRISPR Score (CS) -1.93
- JUND (JunD proto-oncogene, AP-1 transcription factor subunit): CRISPR Score (CS) -1.91
- GLI1 (GLI family zinc finger 1): CRISPR Score (CS) -1.9
- ZNF592 (zinc finger protein 592): CRISPR Score (CS) -1.89
- CEBPG (CCAAT enhancer binding protein gamma): CRISPR Score (CS) -1.85
- PAX6 (paired box 6): CRISPR Score (CS) -1.83
- DUXA (double homeobox A): CRISPR Score (CS) -1.82
- FOXD4L5 (forkhead box D4 like 5): CRISPR Score (CS) -1.81
- DLX3 (distal-less homeobox 3): CRISPR Score (CS) -1.81
- ZNF236 (zinc finger protein 236): CRISPR Score (CS) -1.81
- NEUROD2 (neuronal differentiation 2): CRISPR Score (CS) -1.8
- TWIST2 (twist family bHLH transcription factor 2): CRISPR Score (CS) -1.8
- HOPX (HOP homeobox): CRISPR Score (CS) -1.78
- SNAI3 (snail family transcriptional repressor 3): CRISPR Score (CS) -1.78
- NSD2 (nuclear receptor binding SET domain protein 2): CRISPR Score (CS) -1.77
- SALL2 (spalt like transcription factor 2): CRISPR Score (CS) -1.75
- GATAD2B (GATA zinc finger domain containing 2B): CRISPR Score (CS) -1.74
- ZNF837 (zinc finger protein 837): CRISPR Score (CS) -1.73
- SPIC (Spi-C transcription factor): CRISPR Score (CS) -1.73
- VEZF1 (vascular endothelial zinc finger 1): CRISPR Score (CS) -1.73
- CEBPD (CCAAT enhancer binding protein delta): CRISPR Score (CS) -1.72
- ZNF516 (zinc finger protein 516): CRISPR Score (CS) -1.72
- ZNF282 (zinc finger protein 282): CRISPR Score (CS) -1.71
- HOXC12 (homeobox C12): CRISPR Score (CS) -1.67
- EBF4 (EBF transcription factor 4): CRISPR Score (CS) -1.67
- TFAP2A (transcription factor AP-2 alpha): CRISPR Score (CS) -1.66
- ZNF778 (zinc finger protein 778): CRISPR Score (CS) -1.65
- THAP5 (THAP domain containing 5): CRISPR Score (CS) -1.64
- ZBTB45 (zinc finger and BTB domain containing 45): CRISPR Score (CS) -1.64
- ZNF524 (zinc finger protein 524): CRISPR Score (CS) -1.62
- CEBPE (CCAAT enhancer binding protein epsilon): CRISPR Score (CS) -1.61
- DMRTB1 (DMRT like family B with proline rich C-terminal 1): CRISPR Score (CS) -1.61
- ZNF652 (zinc finger protein 652): CRISPR Score (CS) -1.61
- TEAD3 (TEA domain transcription factor 3): CRISPR Score (CS) -1.6
- PHOX2A (paired like homeobox 2A): CRISPR Score (CS) -1.6
- PRDM15 (PR/SET domain 15): CRISPR Score (CS) -1.6
- CSDE1 (cold shock domain containing E1): CRISPR Score (CS) -1.6
- ZIC1 (Zic family zinc finger 1): CRISPR Score (CS) -1.59
- ZNF687 (zinc finger protein 687): CRISPR Score (CS) -1.58
- DMTF1 (cyclin D binding myb like transcription factor 1): CRISPR Score (CS) -1.55
- DMRTA2 (DMRT like family A2): CRISPR Score (CS) -1.55
- MAFG (MAF bZIP transcription factor G): CRISPR Score (CS) -1.55
- ZNF787 (zinc finger protein 787): CRISPR Score (CS) -1.54
- HMGXB3 (HMG-box containing 3): CRISPR Score (CS) -1.52
- GMEB1 (glucocorticoid modulatory element binding protein 1): CRISPR Score (CS) -1.51
- ONECUT3 (one cut homeobox 3): CRISPR Score (CS) -1.51
- FEV (FEV transcription factor, ETS family member): CRISPR Score (CS) -1.51

Screen: Cell-essential genes from a targeted transcription factor screen in HEL
this is not a genome-wide screen; the authors screened a targeted transcription factor domain library in AML versus non-AML cells
Cells: HEL (Erythroleukemia Cell Line)
Setup: Timecourse, 12 Doublings
Phenotype: cell proliferation
